# Pentamidine (isethionate)_SNU-1

Organism: Homo sapiens
Source: Harmonizome dataset Tahoe Therapeutics Tahoe 100M Perturbation Atlas
Set type: drug perturbation
Association: gene-drug perturbation associations by differential expression of gene following drug perturbation
Measurement: gene expression by RNA-seq

Pentamidine (isethionate) perturbation in SNU-1 cell line (Tahoe Therapeutics)

Increased expression (100):
TMSB4X, NFAT5, HSP90B1, PTMA, EZR, GOLGA4, ERO1A, ADAM10, MINDY2, ITGB1, FLNB, GAPDH, ZNF292, SCD, RTN4, TXNRD1, HSPA5, EIF4A2, DSCAM, CAMTA1, ZEB1, PABPC1, VCL, JMJD1C, ZFAND3,
RBM39, TJP1, B2M, S100A6, AHNAK, LPP, NBEA, GARS1, KDM3A, PNISR, RBPJ, QKI, PDE4D, DLG1, ROCK1, SSBP2, EML4, PRELID2, IMMP2L, TMEM65, PARD3, CACNB4, HSPA9, RNF145, NBAS,
TBL1XR1, PYGB, ECT2, SPATS2L, PTBP2, ZMYM2, UBR5, PGK1, CRIM1, TMEM41B, NPM1, PDGFC, TAF1D, TGFBR3, PPP2R2A, EVI5, ZCCHC7, CDC73, SBF2, NAP1L1, SMYD3, XPO1, OGA, CNOT6L, PICALM,
KMT2C, PUM2, MAP3K2, ENOX1, EEF2, NAMPT, HDLBP, BIRC6, UBA6, HDAC9, ANXA1, CD55, NFIA, COG5, ARID4B, MON2, RBM25, NCKAP1, NF1, BRWD1, TTC3, INPP4B, MSI2, ANKRD11, TFG

Decreased expression (100):
- BMP10 (bone morphogenetic protein 10)
- GLI3 (GLI family zinc finger 3)
- POTEF (POTE ankyrin domain family member F)
- RPL35A (ribosomal protein L35a)
- VIM (vimentin)
- RPL31 (ribosomal protein L31)
- LOC102724023 (glutamine amidotransferase class 1 domain containing 3B)
- PKM (pyruvate kinase M1/2)
- HSP90AA1 (heat shock protein 90 alpha family class A member 1)
- ITGA10 (integrin subunit alpha 10)
- CITED2 (Cbp/p300 interacting transactivator with ED-rich tail 2)
- FOXP1 (forkhead box P1)
- TUBB4B (tubulin beta 4B class IVb)
- DIAPH3 (diaphanous related formin 3)
- SHC1 (SHC adaptor protein 1)
- TUBA1B (tubulin alpha 1b)
- CALM1 (calmodulin 1)
- TMSB10 (thymosin beta 10)
- TUBB (tubulin beta class I)
- RPL9 (ribosomal protein L9)
- RAN (RAN, member RAS oncogene family)
- SLC1A3 (solute carrier family 1 member 3)
- RPLP1 (ribosomal protein lateral stalk subunit P1)
- PPDPF (pancreatic progenitor cell differentiation and proliferation factor)
- SDK1 (sidekick cell adhesion molecule 1)
- MACROD2 (mono-ADP ribosylhydrolase 2)
- EMP3 (epithelial membrane protein 3 (MAM blood group))
- RPS20 (ribosomal protein S20)
- CYB5B (cytochrome b5 type B)
- PDE10A (phosphodiesterase 10A)
- RPS14 (ribosomal protein S14)
- XXYLT1 (xyloside xylosyltransferase 1)
- TMBIM1 (transmembrane BAX inhibitor motif containing 1)
- INTS6 (integrator complex subunit 6)
- TPI1 (triosephosphate isomerase 1)
- PA2G4 (proliferation-associated 2G4)
- IGF2 (insulin like growth factor 2)
- PHLDA1 (pleckstrin homology like domain family A member 1)
- CREB5 (cAMP responsive element binding protein 5)
- FER1L6 (fer-1 like family member 6)
- TUBA1C (tubulin alpha 1c)
- UNC13A (unc-13 homolog A)
- UBB (ubiquitin B)
- STMN1 (stathmin 1)
- RPL30 (ribosomal protein L30)
- PRUNE2 (prune homolog 2 with BCH domain)
- RRM2 (ribonucleotide reductase regulatory subunit M2)
- APLF (aprataxin and PNKP like factor)
- CEP112 (centrosomal protein 112)
- SRSF3 (serine and arginine rich splicing factor 3)
- DHRSX (dehydrogenase/reductase X-linked)
- RFC3 (replication factor C subunit 3)
- TPT1 (tumor protein, translationally-controlled 1)
- AEBP2 (AE binding protein 2)
- SRSF5 (serine and arginine rich splicing factor 5)
- KCNMA1 (potassium calcium-activated channel subfamily M alpha 1)
- FN1 (fibronectin 1)
- PDIA3 (protein disulfide isomerase family A member 3)
- YWHAB (tyrosine 3-monooxygenase/tryptophan 5-monooxygenase activation protein beta)
- RPS13 (ribosomal protein S13)
- GNB1 (G protein subunit beta 1)
- DNAJA1 (DnaJ heat shock protein family (Hsp40) member A1)
- RPS25 (ribosomal protein S25)
- ADAMTS6 (ADAM metallopeptidase with thrombospondin type 1 motif 6)
- PCNX4 (pecanex 4)
- DYNLL1 (dynein light chain LC8-type 1)
- LINC02798 (long independently transcribed non-coding RNA 2798)
- ACOT12 (acyl-CoA thioesterase 12)
- COX5B (cytochrome c oxidase subunit 5B)
- EIF5AL1 (eukaryotic translation initiation factor 5A like 1)
- TANC2 (tetratricopeptide repeat, ankyrin repeat and coiled-coil containing 2)
- LDHB (lactate dehydrogenase B)
- RPS16 (ribosomal protein S16)
- DCBLD2 (discoidin, CUB and LCCL domain containing 2)
- NAV2 (neuron navigator 2)
- SVIL (supervillin)
- FASN (fatty acid synthase)
- BICD1 (BICD cargo adaptor 1)
- IFITM3 (interferon induced transmembrane protein 3)
- MTHFD1L (methylenetetrahydrofolate dehydrogenase (NADP+ dependent) 1 like)
- ITPRIPL2 (ITPRIP like 2)
- CD44 (CD44 molecule (IN blood group))
- LOXL2 (lysyl oxidase like 2)
- RPS8 (ribosomal protein S8)
- FOXM1 (forkhead box M1)
- COX4I1 (cytochrome c oxidase subunit 4I1)
- AGR2 (anterior gradient 2, protein disulphide isomerase family member)
- IFI6 (interferon alpha inducible protein 6)
- NAA50 (N-alpha-acetyltransferase 50, NatE catalytic subunit)
- RPL15 (ribosomal protein L15)
- AREG (amphiregulin)
- HMGA2 (high mobility group AT-hook 2)
- RASSF8 (Ras association domain family member 8)
- EIF5 (eukaryotic translation initiation factor 5)
- ROBO2 (roundabout guidance receptor 2)
- PSD3 (pleckstrin and Sec7 domain containing 3)
- SEPTIN9 (septin 9)
- MRPS6 (mitochondrial ribosomal protein S6)
- AFG2A (AAA ATPase AFG2A)
- DUT (deoxyuridine triphosphatase)
